Gene set: Rh36 Xenograft Rita Gant61 GSE161235 2
Species: Homo sapiens
Database: Enrichr library RNAseq Automatic GEO Signatures Human
Study: GSE161235
Set type: genes differentially expressed between conditions of a GEO RNA-seq study

Up-regulated or higher (250):
A2M, AASS, ABCA8, ACSL4, ACTA1, ACVR2B, ADGRL2, AGL, AGPAT5, AKAP13, ANKRD17, ANKRD50, APCDD1, APOE, ARG2, ARHGAP5, ARID2, ARL5A, ARRDC3, ASB18, ATAD2B, ATP11C, ATP4A, ATP7A, BASP1,
BCL11A, BCL6, BCOR, BMPR2, BORCS5, BRWD3, C11orf96, C14orf132, C1GALT1, C6orf118, CA9, CACNA2D1, CALCRL, CASS4, CD44, CDC14B, CDC27P1, CDK3, CDS1, CERS6, CHD7, CHML, CHSY1, CILP, CLASP1,
CLCN3, COBLL1, COL5A3, COX10, CPEB4, CTD-2192J16.20, CYP24A1, DAAM1, DCAF5, DCBLD2, DEPDC4, DIPK2A, DISC1, DMKN, DOK6, DPYSL3, DSC2, DSG2, ELFN2, ELOVL7, ENPP6, ERBB4, ERO1A, ESRRG, ETV1,
FABP7, FAM174A, FAT4, FBN1, FBP2, FGD4, FLNB, FMNL2, FOXD4L3, FOXN4, FRYL, FZD2, FZD7, GALNT13, GALNT18, GALNTL6, GPATCH2L, GPER1, GPR155, GPR61, GRIP1, GTF2IP12, GUCY1B1, GULP1, H2BC19P,
HHIP, HMGB1P5, HNF4G, ID4, IGFBP3, IGSF1, IGSF10, IKZF2, JAK2, KCNE5, KIDINS220, KLHL28, KRT39, LBH, LGALSL, LIPG, LMAN1, LNPK, LRATD1, LSMEM2, LUM, MACROD2, MAFA, MALT1, MATN2,
MEF2C, MIB1, MYBPC2, MYCBP2, MYH7B, MYL3, MYO1B, MYO5C, MYOT, NAMPT, NBPF20, NBPF26, NCOA1, NEDD4L, NF1, NPNT, NR4A3, NRCAM, NRK, NTN4, OLIG1, OPN3, OSGIN2, OTOF, OTUD4,
OTX1, P3H2, PABPC5, PALM2AKAP2, PAQR8, PCNX1, PDE3A, PDE4DIP, PEAK3, PEX13, PLA2G4D, PLS1, POLR2M, PPP2R5E, PREPL, PRKAR1A, PRKG1, PRR32, RBM25, RBMS3, RNF186, RP11-106M3.2, RP11-47I22.4, RP11-598P20.3, RTL1,
SALL2, SAMTOR, SCAMP1, SCRG1, SEC14L1, SEC16B, SECISBP2L, SEMA3A, SEMA6D, SETBP1, SGCE, SGIP1, SHISAL1, SIX4, SLC25A30, SLC39A10, SMCHD1, SMIM31, SOCS6, SP9, SPARCL1, SPART, SPOPL, SPRY1, SRL,
ST8SIA4, STRN3, STYX, SULT1A4, SYNJ2BP, SYT1, TANC1, TANC2, TAS1R1, TBC1D4, TBX15, TCF4, TCP11L2, TET2, THBS4, THSD7A, TMED10, TMEM100, TMEM184A, TMEM232, TMEM47, TMPRSS4, TNFSF13B, TOGARAM1, TRDN,
TRPS1, TSPAN13, TTPA, UBR3, UNC5A, USP25, VGLL3, VPS13B, WDR89, WWC1, WWC2, ZBTB7C, ZC3H13, ZDBF2, ZDHHC22, ZEB2, ZMAT4, ZNF106, ZNF521, ZNF678, ZNF770, ZNF8, ZNF830, ZRANB3, ZSCAN23

Down-regulated or lower (250):
ABTB1, AC004386.4, ACTR1A, ADGRG1, ADRA2C, AEN, AGRN, AL161905.1, AL354822.1, ALOX5AP, AMH, ANAPC15, ANAPC2, ANKRD20A9P, ANKRD54, AP000580.1, AP5Z1, ARL3, ARMC5, ARPC4-TTLL3, ARSA, ASNS, BAD, BAX, BDNF,
BEND7, BLOC1S2, BP-21264C1.1, BRMS1, BX004987.1, C1orf159, CARS2, CASP8, CATSPERH, CCDC149, CCDC157, CD101, CDK2AP2, CDKN1A, CENPT, CEP170B, CER1, CFAP46, CHD5, CHDH, CIB1, CIMAP1B, CLCF1, COL26A1, COL4A4,
COMMD3, COMMD7, CORO1B, CORO6, CORO7-PAM16, CROCC, CT45A11P, CTD-2369P2.10, CTHRC1, CUEDC2, CYP27B1, CYP2D7, CYP4F2, CYP4F3, DCTN3, DDB2, DGCR8, DNAH1, DNAJB12, DUSP28, DYNC2I2, ECEL1, ECM1, EDA2R, ELOVL3,
EME2, EML3, ENKD1, ENTPD1, EPHA1, EVA1B, EXOSC1, FAAP20, FAM110A, FAM174C, FAM193B, FAS, FASTK, FBXL15, FBXL21P, FBXL6, FBXW5, FBXW9, FDXR, FGF23, FOXF1, FSIP1, GALNT15, GAS6, GATD1,
GLI1, GOLGA7B, GP1BB, GPR35, GRAP, GSTO1, HDAC5, HGFAC, HRK, IGFALS, IGLC2, INKA1, INPP5D, ISCU, ISOC2, ITIH5, KANK3, KLC2, KRT8P5, LCAT, LMF2, LMX1B, LRCH4, LRFN4, LRRC27,
LY6G6C, LZTR1, LZTS2, MAMDC4, MAP3K7CL, MAP4K2, MAPK11, MED22, MEIS1, MIIP, MRPL20, MRPL43, MSC, MSRB3, MT-ND2, MTND1P23, MXD3, NAA10, NACC2, NDUFAF2, NDUFS8, NECTIN4, NPIPB3, NSMCE4A, OPRM1,
OTUB1, OVGP1, PAXX, PCDH12, PCDHGC4, PCNX2, PEDS1-UBE2V1, PHLDA3, PHPT1, PIDD1, PIGR, PRKY, PRR34, PRSS36, PTCHD4, PTGDR2, PTTG1, RAB17, RABL2A, RASL11B, RBM17, RCAN2, RHOC, RNASEH2C, RP11-241F15.1,
RP11-302B13.1, RP11-324J13.1, RP11-434D12.1, RP11-446E9.1, RP11-497H16.5, RP11-50D9.1, RP11-51F16.8, RP11-574K11.31, RPL21P10, RPL9P8, RPS15AP9, RPS6KB2, RXRG, S100A11, S100A14, SAC3D1, SCNM1, SEC31B, SESN1, SESN2, SLC12A5, SLC12A7, SLC25A28, SLC39A13, SLC60A1,
SMIM11, SMIM20, SNX15, SNX18P12, SNX18P26, SNX18P3, SPEF1, SPSB3, SRA1, STAG3L1, STEAP3, STING1, STK11, STMN3, STX1B, STX5, SYCE1, SYN3, SYT8, TAF7, TELO2, TGFB1, TGFBI, THAP12P8, TMEM144,
TMEM17, TMEM222, TMEM80, TNK2, TOP6BL, TRABD, TRIM3, TRMT2A, TRPC2, TSPAN4, TSSC4, TUBB1, TUBGCP6, TXLNA, UBTD1, ULK3, UXT, VPS28, VWCE, YIF1A, YIPF2, ZFYVE27, ZNF524, ZNF703, ZNRD2
